Abiraterone1
Homo sapiens, Enrichr library Proteomics Drug Atlas 2023

Set type: proteins whose abundance changes after treatment with a compound
Resource: https://www.nature.com/articles/s41587-022-01539-0

Up-regulated or higher (145):
SLC31A1 CCDC90B TSPAN5 TAF10 FTL TUFT1 ANKRD40 NT5E TMEM132A F3 TNFSF9 USP53 VMP1 RUSC2 VGLL4 PHLDB3 OSBP2 APOBEC3B FOSL1 C2CD3 IGSF8 CACNA2D2 ZNF691 EPHA1 TINF2
SUPT4H1 ENO1 ZFP91 USP42 MED29 SLC6A8 MAP3K6 PEX7 RPP21 FIZ1 MT2A LZTFL1 GPALPP1 ELOF1 B4GALT5 DDX60 BLZF1 INO80E CLOCK ENTPD2 RGN BMPR1A NMRAL1 PPP1R15B HHEX
GATC AEN AGPAT4 ITGA6 IFNGR1 MPV17L2 CEBPZOS RPL31 ALAS1 TOMM5 HPCAL4 GCH1 BAHD1 FHL1 TRMT10A ABHD15 ZRANB3 TTLL4 FBRSL1 CDC25B RASSF7 RHOD FOXC1 HLA-C HACD2
ZNF624 SERPINE1 ZNF28 RCHY1 CRPPA PIP4P2 ACOT13 DUSP5 RWDD1 FAN1 RAPGEF2 LIPA FHL2 CTDNEP1 IP6K2 VRK1 RPP14 RPL17 BAZ2B EME1 HMGN3 DSE RPS27A TNKS2 OSBPL2
CD55 DUSP4 ZNF587B NIPA2 AZGP1 ST3GAL4 CNN2 TRIP12 B3GAT3 MACC1 ERH TRIB1 LPP GPN3 GLRX SIRT1 ALG2 LASP1 GMIP TJP1 CDC42SE2 YY1AP1 TMEM63A PIP CYP24A1
KIFC3 SEPHS2 KIAA0232 SIGIRR NAPEPLD MRM3 HINT1 TACSTD2 CCND1 SEMA7A GLI2 ZNF587 MNX1 P3H2 MRPL50 DERL1 MPC2 EFNB1 GPRC5C CA13

Down-regulated or lower (144):
- ACSS2 (acyl-CoA synthetase short chain family member 2)
- ACVR1 (activin A receptor type 1)
- ADCY10 (adenylate cyclase 10)
- ADCY5 (adenylate cyclase 5)
- AGPAT2 (1-acylglycerol-3-phosphate O-acyltransferase 2)
- ALDOC (aldolase, fructose-bisphosphate C)
- ANGPTL4 (angiopoietin like 4)
- ANK2 (ankyrin 2)
- APOB (apolipoprotein B)
- ARHGAP45 (Rho GTPase activating protein 45)
- ATE1 (arginyltransferase 1)
- ATXN7 (ataxin 7)
- B9D1 (B9 domain containing 1)
- BBS1 (Bardet-Biedl syndrome 1)
- BCORL1 (BCL6 corepressor like 1)
- BHLHA15 (basic helix-loop-helix family member a15)
- CBX3 (chromobox 3)
- CCDC85B (coiled-coil domain containing 85B)
- CCS (copper chaperone for superoxide dismutase)
- CD276 (CD276 molecule)
- CEP128 (centrosomal protein 128)
- CETN1 (centrin 1)
- CHCHD4 (coiled-coil-helix-coiled-coil-helix domain containing 4)
- CPD (carboxypeptidase D)
- CRELD2 (CRELD disulfide isomerase 2)
- CSNK1G1 (casein kinase 1 gamma 1)
- CYB561 (cytochrome b561)
- DAAM1 (dishevelled associated activator of morphogenesis 1)
- DENND5A (DENN domain containing 5A)
- DHCR7 (7-dehydrocholesterol reductase)
- DNAJB2 (DnaJ heat shock protein family (Hsp40) member B2)
- DYSF (dysferlin)
- EFCAB14 (EF-hand calcium binding domain 14)
- ELK3 (ETS transcription factor ELK3)
- EPDR1 (ependymin related 1)
- ETV6 (ETS variant transcription factor 6)
- FABP5 (fatty acid binding protein 5)
- FADS1 (fatty acid desaturase 1)
- FAM193A (family with sequence similarity 193 member A)
- FAM3C (FAM3 metabolism regulating signaling molecule C)
- FBN3 (fibrillin 3)
- FDFT1 (farnesyl-diphosphate farnesyltransferase 1)
- FDPS (farnesyl diphosphate synthase)
- FGFBP1 (fibroblast growth factor binding protein 1)
- GJB3 (gap junction protein beta 3)
- GLT8D1 (glycosyltransferase 8 domain containing 1)
- HK3 (hexokinase 3)
- HM13 (histocompatibility minor 13)
- HMGCR (3-hydroxy-3-methylglutaryl-CoA reductase)
- HMGCS1 (3-hydroxy-3-methylglutaryl-CoA synthase 1)
- HSD17B7 (hydroxysteroid 17-beta dehydrogenase 7)
- IDI1 (isopentenyl-diphosphate delta isomerase 1)
- IER5L (immediate early response 5 like)
- IGBP1 (immunoglobulin binding protein 1)
- IL13RA1 (interleukin 13 receptor subunit alpha 1)
- JAK3 (Janus kinase 3)
- JMJD8 (jumonji domain containing 8)
- KDM3A (lysine demethylase 3A)
- KDM4B (lysine demethylase 4B)
- KLHL15 (kelch like family member 15)
- KMT2B (lysine methyltransferase 2B)
- LAMA1 (laminin subunit alpha 1)
- LAMA3 (laminin subunit alpha 3)
- LAMA5 (laminin subunit alpha 5)
- LDLR (low density lipoprotein receptor)
- LPCAT3 (lysophosphatidylcholine acyltransferase 3)
- LTO1 (LTO1 maturation factor of ABCE1)
- LZTR1 (leucine zipper like post translational regulator 1)
- MAST4 (microtubule associated serine/threonine kinase family member 4)
- MBLAC2 (metallo-beta-lactamase domain containing 2)
- MCEE (methylmalonyl-CoA epimerase)
- MIMS1 (mitochondrial inner membrane structural 1)
- MIMS2 (mitochondrial inner membrane structural 2)
- MLX (MAX dimerization protein MLX)
- MNT (MAX network transcriptional repressor)
- MSMO1 (methylsterol monooxygenase 1)
- MYADM (myeloid associated differentiation marker)
- NAGPA (N-acetylglucosamine-1-phosphodiester alpha-N-acetylglucosaminidase)
- NDUFB7 (NADH:ubiquinone oxidoreductase subunit B7)
- NEMP1 (nuclear envelope integral membrane protein 1)
- NPHP3 (nephrocystin 3)
- NUDT12 (nudix hydrolase 12)
- PACC1 (proton activated chloride channel 1)
- PCLAF (PCNA clamp associated factor)
- PCSK9 (proprotein convertase subtilisin/kexin type 9)
- PDP2 (pyruvate dehydrogenase phosphatase catalytic subunit 2)
- PFKFB1 (6-phosphofructo-2-kinase/fructose-2,6-biphosphatase 1)
- PFKFB4 (6-phosphofructo-2-kinase/fructose-2,6-biphosphatase 4)
- PITHD1 (PITH domain containing 1)
- PLEKHA2 (pleckstrin homology domain containing A2)
- PLOD2 (procollagen-lysine,2-oxoglutarate 5-dioxygenase 2)
- POTEE (POTE ankyrin domain family member E)
- PRKRIP1 (PRKR interacting protein 1)
- PROM1 (prominin 1)
- PSRC1 (proline and serine rich coiled-coil 1)
- RAB20 (RAB20, member RAS oncogene family)
- RAB6D (RAB6D, member RAS oncogene family)
- RBBP8 (RB binding protein 8, endonuclease)
- RCE1 (Ras converting CAAX endopeptidase 1)
- RNF223 (ring finger protein 223)
- RPP25 (ribonuclease P/MRP subunit p25)
- RPS18 (ribosomal protein S18)
- RUSC1 (RUN and SH3 domain containing 1)
- SC5D (sterol-C5-desaturase)
- SCD (stearoyl-CoA desaturase)
- SELENOS (selenoprotein S)
- SERF2 (small EDRK-rich factor 2)
- SGMS2 (sphingomyelin synthase 2)
- SLC27A6 (solute carrier family 27 member 6)
- SLC39A11 (solute carrier family 39 member 11)
- SQLE (squalene epoxidase)
- STARD7 (StAR related lipid transfer domain containing 7)
- SULT1C2 (sulfotransferase family 1C member 2)
- TAF1D (TATA-box binding protein associated factor, RNA polymerase I subunit D)
- TCTN3 (tectonic family member 3)
- TFPT (TCF3 fusion partner)
- TIGD2 (tigger transposable element derived 2)
- TIPIN (TIMELESS interacting protein)
- TLE5 (TLE family member 5, transcriptional modulator)
- TMEM135 (transmembrane protein 135)
- TMEM177 (transmembrane protein 177)
- TMEM179B (transmembrane protein 179B)
- TMEM208 (transmembrane protein 208)
- TMEM41B (transmembrane protein 41B)
- TMTC2 (transmembrane O-mannosyltransferase targeting cadherins 2)
- TOM1 (target of myb1 membrane trafficking protein)
- TOR3A (torsin family 3 member A)
- TPRG1L (tumor protein p63 regulated 1 like)
- TRAM2 (translocation associated membrane protein 2)
- TYMP (thymidine phosphorylase)
- UCHL5 (ubiquitin C-terminal hydrolase L5)
- UGCG (UDP-glucose ceramide glucosyltransferase)
- VIM (vimentin)
- WASHC3 (WASH complex subunit 3)
- YAE1 (YAE1 maturation factor of ABCE1)
- YBX3 (Y-box binding protein 3)
- YKT6 (YKT6 vesicular SNARE protein)
- ZNF184 (zinc finger protein 184)
- ZNF264 (zinc finger protein 264)
- ZNF407 (zinc finger protein 407)
- ZNF410 (zinc finger protein 410)
- ZNF444 (zinc finger protein 444)
- ZNF496 (zinc finger protein 496)
- ZNF551 (zinc finger protein 551)
